Gene list: BRD-K43744935_-666_MCF7_24.0_h_10.0_um
Species: Homo sapiens
Database: Harmonizome dataset LINCS L1000 CMAP Signatures of Differentially Expressed Genes for Small Molecules
Set type: small molecule perturbation
Association: gene-small molecule associations by differential expression of gene following small molecule perturbation
Measurement: gene expression by L1000 assay

Increased expression (37):
- 1060P11.3
- AKR1B10 (aldo-keto reductase family 1 member B10)
- ALDH2 (aldehyde dehydrogenase 2 family member)
- ATP6V1D (ATPase H+ transporting V1 subunit D)
- BNIP3L (BCL2 interacting protein 3 like)
- BTG2 (BTG anti-proliferation factor 2)
- CCNG2 (cyclin G2)
- CD24 (CD24 molecule)
- CDK19 (cyclin dependent kinase 19)
- CITED2 (Cbp/p300 interacting transactivator with ED-rich tail 2)
- CRIP2 (cysteine rich protein 2)
- DDIT4 (DNA damage inducible transcript 4)
- ERBB2 (erb-b2 receptor tyrosine kinase 2)
- GBP2 (guanylate binding protein 2)
- GRN (granulin precursor)
- GSTA1 (glutathione S-transferase alpha 1)
- H2BC8 (H2B clustered histone 8)
- HEBP1 (heme binding protein 1)
- HMGCS1 (3-hydroxy-3-methylglutaryl-CoA synthase 1)
- HPGD (15-hydroxyprostaglandin dehydrogenase)
- LXN (latexin)
- MYO6 (myosin VI)
- PHYH (phytanoyl-CoA 2-hydroxylase)
- PIK3R3 (phosphoinositide-3-kinase regulatory subunit 3)
- PPP1R3C (protein phosphatase 1 regulatory subunit 3C)
- PRUNE2 (prune homolog 2 with BCH domain)
- PYCARD (PYD and CARD domain containing)
- RAB13 (RAB13, member RAS oncogene family)
- RAP1GAP (RAP1 GTPase activating protein)
- RBKS (ribokinase)
- S100A12 (S100 calcium binding protein A12)
- SLC2A6 (solute carrier family 2 member 6)
- SLC38A1 (solute carrier family 38 member 1)
- STAP2 (signal transducing adaptor family member 2)
- TSC22D3 (TSC22 domain family member 3)
- TXNIP (thioredoxin interacting protein)
- YPEL5 (yippee like 5)

Decreased expression (30):
- CHEK1 (checkpoint kinase 1)
- CKLF (chemokine like factor)
- CTSC (cathepsin C)
- CXCL12 (C-X-C motif chemokine ligand 12)
- DKK1 (dickkopf Wnt signaling pathway inhibitor 1)
- DTL (denticleless E3 ubiquitin protein ligase adapter)
- GINS2 (GINS complex subunit 2)
- GREB1 (growth regulating estrogen receptor binding 1)
- IFI44 (interferon induced protein 44)
- IL17RB (interleukin 17 receptor B)
- KIF14 (kinesin family member 14)
- MAGEA12 (MAGE family member A12)
- MAGEA3 (MAGE family member A3)
- MAGEA6 (MAGE family member A6)
- MT1E (metallothionein 1E)
- MT1F (metallothionein 1F)
- MT1H (metallothionein 1H)
- MT1M (metallothionein 1M)
- MT1X (metallothionein 1X)
- MT2A (metallothionein 2A)
- NOLC1 (nucleolar and coiled-body phosphoprotein 1)
- NRIP1 (nuclear receptor interacting protein 1)
- ODC1 (ornithine decarboxylase 1)
- P2RX5 (purinergic receptor P2X 5)
- PHLDA1 (pleckstrin homology like domain family A member 1)
- PLK1 (polo like kinase 1)
- PRSS23 (serine protease 23)
- RRS1 (regulator of ribosome synthesis 1)
- TRIP13 (thyroid hormone receptor interactor 13)
- ZWILCH (zwilch kinetochore protein)
